Set: IC-86621-7543
Species: Homo sapiens
Database: Harmonizome dataset CMAP Signatures of Differentially Expressed Genes for Small Molecules
Set type: small molecule perturbation
Association: gene-small molecule associations by differential expression of gene following small molecule perturbation
Measurement: gene expression by microarray

Increased expression (98):
A1CF, ABCA7, ACTR8, AFG2B, AP2A2, ARIH2, ATG3, BBS7, C19orf73, C3, CACNA1D, CCT6B, CDH18, CDK3, CLBA1, CNOT4, CSHL1, CUL7, CYP26A1, DMC1, DOK1, DZIP3, EMC1, ENPEP, FBXO11,
FRK, GLYR1, GNS, GPR153, GPR37, GRK2, GSTM1, HCAR3, HP1BP3, IFITM1, IKBKE, ISG20, JPT2, KCNS1, KIF5C, KLF3, KLHL28, KRIT1, KRT17, LMF1, LMO4, LOC730101, LPXN, LRP12, LRP5L,
LSS, MAB21L4, MCM3AP, METTL3, MFAP2, MFAP3L, MYL4, MYO1F, PASK, PGK1, PIGO, PIN4, PIP4K2B, PKP3, PLCB1, PPT2, PSG1, PTBP3, PTK6, PTP4A3, RAB3IL1, RARG, RBL2, RBM19, RETREG1,
RIBC2, RIPK2, RPS14, RUFY3, SENP3, SIX1, SLC11A2, SLC25A17, SMG6, SRC, STARD13, STC1, STX1A, SZT2, TM2D1, TMC7, TNFRSF10B, TRPC1, TRPV1, UBB, ZFX, ZNF45, ZNF862

Decreased expression (97):
- ACKR5 (atypical chemokine receptor 5)
- ARHGDIG (Rho GDP dissociation inhibitor gamma)
- TMEM183A (transmembrane protein 183A)
- CHRNA6 (cholinergic receptor nicotinic alpha 6 subunit)
- TIGD6 (tigger transposable element derived 6)
- SLC46A3 (solute carrier family 46 member 3)
- TGFBR3 (transforming growth factor beta receptor 3)
- FOXN2 (forkhead box N2)
- IFI6 (interferon alpha inducible protein 6)
- CALML5 (calmodulin like 5)
- RPAP1 (RNA polymerase II associated protein 1)
- KCNMB3 (potassium calcium-activated channel subfamily M regulatory beta subunit 3)
- H4C3 (H4 clustered histone 3)
- TUBA3C (tubulin alpha 3c)
- PLXNB3 (plexin B3)
- SPARCL1 (SPARC like 1)
- GNG7 (G protein subunit gamma 7)
- ULBP2 (UL16 binding protein 2)
- TMEM53 (transmembrane protein 53)
- NFKBIE (NFKB inhibitor epsilon)
- PLCD1 (phospholipase C delta 1)
- PTTG3P (pituitary tumor-transforming 3, pseudogene)
- FBXL2 (F-box and leucine rich repeat protein 2)
- RNF43 (ring finger protein 43)
- KLHL25 (kelch like family member 25)
- NACA4P (NACA family member 4, pseudogene)
- TNNI3 (troponin I3, cardiac type)
- ZNF362 (zinc finger protein 362)
- FKRP (fukutin related protein)
- TAOK1 (TAO kinase 1)
- DTWD1 (DTW motif tRNA-uridine aminocarboxypropyltransferase 1)
- KCTD20 (potassium channel tetramerization domain containing 20)
- PARG (poly(ADP-ribose) glycohydrolase)
- RASAL1 (RAS protein activator like 1)
- GNG13 (G protein subunit gamma 13)
- IFT70A (intraflagellar transport 70A)
- HSPA1L (heat shock protein family A (Hsp70) member 1 like)
- UBXN6 (UBX domain protein 6)
- PCBP4 (poly(rC) binding protein 4)
- MITF (melanocyte inducing transcription factor)
- ZNF350 (zinc finger protein 350)
- CHRM3 (cholinergic receptor muscarinic 3)
- MAP3K20 (mitogen-activated protein kinase kinase kinase 20)
- ACAD10 (acyl-CoA dehydrogenase family member 10)
- PORCN (porcupine O-acyltransferase)
- ZNF358 (zinc finger protein 358)
- DBF4B (DBF4B-CDC7 kinase regulatory subunit)
- CLSTN2 (calsyntenin 2)
- CYP1A1 (cytochrome P450 family 1 subfamily A member 1)
- ACVR2B (activin A receptor type 2B)
- ZBTB22 (zinc finger and BTB domain containing 22)
- PPP1R14D (protein phosphatase 1 regulatory inhibitor subunit 14D)
- SPINK4 (serine peptidase inhibitor Kazal type 4)
- ACADS (acyl-CoA dehydrogenase short chain)
- H1-3 (H1.3 linker histone, cluster member)
- ARHGEF6 (Rac/Cdc42 guanine nucleotide exchange factor 6)
- SLC25A21 (solute carrier family 25 member 21)
- FAM86C1P (family with sequence similarity 86 member C1, pseudogene)
- RNF208 (ring finger protein 208)
- KLK5 (kallikrein related peptidase 5)
- ERN2 (endoplasmic reticulum to nucleus signaling 2)
- ETV7 (ETS variant transcription factor 7)
- MAFB (MAF bZIP transcription factor B)
- KDM8 (lysine demethylase 8 (putative))
- TRPV6 (transient receptor potential cation channel subfamily V member 6)
- CNGB3 (cyclic nucleotide gated channel subunit beta 3)
- TFAP4 (transcription factor AP-4)
- PADI1 (peptidyl arginine deiminase 1)
- HTR1F (5-hydroxytryptamine receptor 1F)
- SCARA3 (scavenger receptor class A member 3)
- RNASEL (ribonuclease L)
- CLSPN (claspin)
- MFGE8 (milk fat globule EGF and factor V/VIII domain containing)
- SLC2A9 (solute carrier family 2 member 9)
- VGF (VGF nerve growth factor inducible)
- RHOBTB2 (Rho related BTB domain containing 2)
- DNAJB2 (DnaJ heat shock protein family (Hsp40) member B2)
- SNIP1 (Smad nuclear interacting protein 1)
- ELP6 (elongator acetyltransferase complex subunit 6)
- SLC4A8 (solute carrier family 4 member 8)
- KIF16B (kinesin family member 16B)
- NME5 (NME/NM23 family member 5)
- PCOLCE2 (procollagen C-endopeptidase enhancer 2)
- STIM1 (stromal interaction molecule 1)
- PLAC1 (placenta associated 1)
- CAMK1 (calcium/calmodulin dependent protein kinase I)
- CCNP (cyclin P)
- KRI1 (KRI1 homolog)
- ADAP2 (ArfGAP with dual PH domains 2)
- BAX (BCL2 associated X, apoptosis regulator)
- NKRF (NFKB repressing factor)
- HDAC11 (histone deacetylase 11)
- EHHADH (enoyl-CoA hydratase and 3-hydroxyacyl CoA dehydrogenase)
- OTUD3 (OTU deubiquitinase 3)
- PAX9 (paired box 9)
- SYCP2 (synaptonemal complex protein 2)
- B3GNT4 (UDP-GlcNAc:betaGal beta-1,3-N-acetylglucosaminyltransferase 4)
